Set: rituximab DB00073 human GSE24742 sample 2514
Species: Homo sapiens
Database: Enrichr library Drug Perturbations from GEO
Study: GSE24742
Set type: genes differentially expressed after treatment with a drug or compound
Resource: http://www.ncbi.nlm.nih.gov/geo/

Up-regulated or higher (276):
LOC728825, SDCBP, CALM2, CCNI, TGFBI, IL10RA, COL6A3, JCHAIN, RPS6, EIF4G2, SCARA5, RAB31, MALAT1, ARL6IP5, EEF1A1P9, UQCRB, HMOX1, PLIN4, EIF3A, RSRP1, CDK2AP1, TALDO1, PFDN5, RPL6, BEX3,
EVI2B, SUMO2, TYROBP, PPP1CC, GOLM2, KCTD12, COL1A1, ADA2, IGFBP7, CRTAC1, CCL5, PLD3, UBE2E2, S100A10, TNS1, CAMLG, PRSS23, RNF135, FABP4, LRP11, COX7A2, RPS11, SAMHD1, PTGES3, RASSF2,
LHFPL2, ITGB8, SLC40A1, IRF2BPL, NCOA4, SHISA5, FAM107B, HERPUD2, RPL5, HEXB, ADH1B, TPPP3, CHCHD2, PRG4, MARCO, SLC7A7, BTBD1, ASAP2, B2M, NPTN, CMTM6, VAT1, S100A4, KMT2E, RPS4X,
AKR1C1, RAP1B, SH3BP5, LUM, CREB5, CD9, MT-ND4, STAG2, PEBP1, NOTCH2NLA, IGK, SELENOP, CRIP1, PPP1CB, SARAF, SASH1, NRIP1, RPS24, TMSB10, CES1, CMBL, KLHDC2, CALM1, EPS8, DCAF6,
MRFAP1, LMNA, EIF5A, PDLIM1, PRDX6, NBL1, ANXA2P2, LOC100505937, TIMP2, RNF13, AHNAK, ZCCHC24, LTA4H, LOC100505497, FTH1, LOC100134445, COTL1, FSTL1, EPS15, MBNL1, PCOLCE2, ATP1B1, NPC2, RPL36, GTF3A,
UBA52, SAT1, PKM, GABARAP, ARF6, SUMF1, AKR1C3, PELI1, RPL41, PTMA, DDR2, VIM, TUBA1B, GGTA1P, COL3A1, HTRA4, SLC38A2, MAMDC2, RPL37A, DENND10P1, LOC100510649, PABPC3, YWHAG, NAP1L1, RPL37,
KTN1, HOXC6, PSMB1, PTP4A2, MAP3K1, PRR11, ITPRIPL2, ARL6IP1, ANGPTL2, COL1A2, MYADM, TXN, PFKP, MXRA5, EEF1A1, XIST, PCOLCE, RASSF3, RELL1, CBX3, HNRNPK, RPS23, CAV1, CAMK1D, RPLP1,
FTH1P5, CFD, HMGB1, TOMM20, SEC22B, RNASEK, MT-ND3, MTPN, C2orf69, KLF6, HTRA1, EIF3H, HBB, CD99, MS4A7, WWP1, EBF1, TM9SF2, RIN2, TOMM7, TMED2, NCF1C, NTAN1, TOB1, PAN3,
SPARC, DDX17, MFSD1, NORAD, CCL18, MYL6, COL5A2, DUT, HLA-DRB1, ATP2B1, C16orf54, RPL23, SPARCL1, RBPJ, MAFB, KIF5B, PSMB4, ACTB, TUBA1A, COX7A1, CD63, SERINC3, TTC3, TREM1, ARLN,
ATP2B4, RPS20, BNIP3L, CAST, RPL19, TUBA1C, ZBTB4, CAPN2, SKP1, AP3S1, TMA7, CLU, MMGT1, HLA-DRB5, TCF4, DPYSL2, STARD7, H3P6, S100A13, TMED10, IAH1, CCDC80, PRDX1, RAB6A, IGFBP4,
GPNMB, ANXA1, NR3C1, C6orf62, RPL36AL, TPT1, RTN4, PLOD2, EVI2A, AHCYL1, PLIN1, CFB, FTL, LGALS3, AP1S2, ADIPOQ, LOC100507328, GPX4, CTSS, HNRNPH1, FN1, SLC31A2, GALNT11, PTMAP5, PTGDS,
ZDHHC7

Down-regulated or lower (323):
IARS1 RPS2 FHL1 LGALS1 MT1E FAU VCAM1 UBD UCHL3 IGLV2-11 PSAP VAMP3 PMP22 RPL3 GAPDH IGHV3-48 CAPZB LAP3 RPL13A CTSL GPX1 UBB COL4A1 MT1X FCGR1BP
EIF3L IER3 CTSH RPS15A NOP10 IGKV3D-15 CHI3L1 LDHB COL4A2 RPL23A CFH FOLR1 CCL2 FNDC1 TLR2 PLSCR1 ARPC3 HLA-C ID1 HSP90AA1 SNRPD2 TIMD4 HERPUD1 PGAM1 XBP1
ATP6V0D1 PLAU RPL31 SNRPG LOC100505584 MT-CO1 COLEC12 NAGK PDGFRL HLA-DRA LDHA RPS27 RPL34 RPS21 RPL27A CLEC3B RPL29 CCL8 UAP1 PHB2 ARPC1B IGLJ3 MYL12A ANXA2 COMP
DYNLL1 EGR2 MAGED1 BGN CXCL9 SRPRA ATP5PD RPS25 BZW1 SPP1 IFI16 DYNC1I2 RPL9 THBS4 HLA-B RPLP0P6 DAD1 IGLV1-36 IGKV1OR2-108 STEAP1 TNFAIP6 PLTP LOC652493 RPS5 PTPRO
RPL11 RPS3A PSME1 IGLV2-23 RPL4 NDUFB9 TMEM258 RPLP0 LOC100133862 MMP9 YBX1 GLUL TMEM176B ADGRG2 MT1M ADIRF CEBPB ANXA6 IFI27 RPS16 RPL22 POLR2J2 EGR1 CSN1S1 SCRG1
CTSK DCN ATP5MK TMBIM4 RPL7A RPL13 SLC25A5 ME2 FBP1 IFITM3 PPIB RPS17 MT2A ATP5ME ANKH SLC25A6 SEC61B MLIP MYL12B VCAN TIMP1 SLC39A14 MMP1 HLA-J PPA1
MT-ATP6 EIF4A1 PSMA6 ARF4 RAN APOC1 MT-ND2 EIF3CL IGKV4-1 CFHR1 HLA-G CCN2 S100A8 EMP3 RPL30 IFI30 ATP5PB RPSA CSTB RPL32 MIR1244-3 EDIL3 CYFIP1 CD164 PLA2G2A
HSPA8 PRDX4 IL1R1 SIGLEC10 IGFBP6 GBP1 RPS26 IGHV3-23 OLFML3 C1R RPS14P3 RPL35 SERPINF1 EIF1 RPS29 RPS19 NDUFAB1 HIF1A LGALS3BP IGHG2 RHOA COXFA4L3 EEF2 IGLV1-40 SIGLEC15
ENO1 TPP1 TGFB1I1 EEF1G RPS3 RAB5C TMSB4X C1S RPS18 MT1HL1 NACA4P CHSY1 LOC100287927 FABP5 PLPP3 ASPN HLA-F HSPD1 GAS1 PACSIN2 RPS13 CCN3 ATP6AP1 IGKC CXCL10
CYB5R3 CXCL1 POMP PPIA MMP3 LOC100510678 TXNDC5 GRN GSTO1 PAM CYP1B1 RPS12 TXNIP TMBIM1 HSP90AB1 SPCS2P4 MRPS21 LAPTM5 CD14 FCGR3A PSMB9 RPL28 FKBP5 FKBP11 MT1H
PPT1 RPL12 RPL17 ACTG1 RPL18AP3 HNRNPA3 CILP IFITM1 RPL10 ID3 ERRFI1 ATP6V0C PABPC1 PSME2 ATP5F1C CCN5 CLIC4 LAPTM4A IGHG4 FGFBP2 TMBIM6 RPL36A HLA-DQA1 SLC20A1 PARK7
IFITM2 MRC2 NACA CD163 MMADHC NNMT CFL1 ACP5 C1QA RPL8 BTN3A2 HBA1 WARS1 LOC100190986 VSIG4 RPL21 HSPA5 RPL10A NDUFB4 UBC FOXC1 ARPC2 CCN1 RGS1 SOD2
RTL8C RAB1A STAT1 GPX3 CEBPD CHI3L2 RNASE1 RPS14 EIF3E MGP SIDT2 GNG5 IGHV4-31 LYVE1 ECRG4 ITM2B DHX15 AP2M1 MT-CO2 NAMPT HLA-E NFKBIZ EIF2A
